# Increased/decreased resistance to virus in Huh-7.5, Virus: HCoV-NL63 (Human coronavirus NL63) 0.01 MOI

Organism: Homo sapiens
Source: BioGRID ORCS
Library: Brunello (human) (CRISPRn, knockout, Cas9)
Format: Pool, positive and negative selection
Genes scored: 19364
Analysis: MAGeCK-MLE
Study: Schneider WM (2020), PMID 33382968

KO of genes with a positive z-score show enriched sgRNA levels in the presence of HCoV-NL63, suggesting loss of the gene are confers resistance against viral-induced cell death|KO of genes with a negative z-score show depleted sgRNA levels in the presence of HCoV-NL63, suggesting loss of the gene sensitizes cells to viral-induced cell death

Hits (50):
- CDX2 (caudal type homeobox 2): Z-score 6.88
- ACE2 (angiotensin converting enzyme 2): Z-score 6.2
- BMPR1A (bone morphogenetic protein receptor type 1A): Z-score 6.04
- EP300 (EP300 lysine acetyltransferase): Z-score 5.72
- SMAD4 (SMAD family member 4): Z-score 5.46
- NRIP1 (nuclear receptor interacting protein 1): Z-score 5.41
- ELF3 (E74 like ETS transcription factor 3): Z-score 5.08
- MED23 (mediator complex subunit 23): Z-score 4.92
- ACVR1 (activin A receptor type 1): Z-score 4.86
- SETDB1 (SET domain bifurcated histone lysine methyltransferase 1): Z-score 4.76
- USP22 (ubiquitin specific peptidase 22): Z-score 4.71
- CITED2 (Cbp/p300 interacting transactivator with ED-rich tail 2): Z-score 4.53
- KMT2D (lysine methyltransferase 2D): Z-score 4.48
- HNF4A (hepatocyte nuclear factor 4 alpha): Z-score 4.32
- ATXN7L3 (ataxin 7 like 3): Z-score 4.3
- MEN1 (menin 1): Z-score 4.26
- MED24 (mediator complex subunit 24): Z-score 4.21
- HNF1B (HNF1 homeobox B): Z-score 4.19
- SENP1 (SUMO specific peptidase 1): Z-score 4.17
- SIAH1 (siah E3 ubiquitin protein ligase 1): Z-score 4.13
- KLF5 (KLF transcription factor 5): Z-score 4.13
- ZFP36L2 (ZFP36 like 2 zinc finger CCCH-type): Z-score 3.74
- KDM6A (lysine demethylase 6A): Z-score 3.73
- SMG9 (SMG9 nonsense mediated mRNA decay factor): Z-score 3.64
- EGLN1 (egl-9 family hypoxia inducible factor 1): Z-score 3.55
- SMAD5 (SMAD family member 5): Z-score 3.48
- SINHCAF (SIN3-HDAC complex associated factor): Z-score 3.38
- ATF7IP (activating transcription factor 7 interacting protein): Z-score 3.3
- NFKB1 (nuclear factor kappa B subunit 1): Z-score 3.27
- PATZ1 (POZ/BTB and AT hook containing zinc finger 1): Z-score 3.25
- ZNF592 (zinc finger protein 592): Z-score 3.23
- GATA6 (GATA binding protein 6): Z-score 3.22
- PLAC8 (placenta associated 8): Z-score 3.21
- CRYBB1 (crystallin beta B1): Z-score 3.21
- MBOAT2 (membrane bound glycerophospholipid O-acyltransferase 2): Z-score 3.16
- SPRY4 (sprouty RTK signaling antagonist 4): Z-score 3.14
- LMO4 (LIM domain only 4): Z-score 3.1
- HELZ (helicase with zinc finger): Z-score 3.08
- PTMS (parathymosin): Z-score 3.02
- GPAA1 (glycosylphosphatidylinositol anchor attachment 1): Z-score 3.02
- THAP7 (THAP domain containing 7): Z-score 2.95
- PAXIP1 (PAX interacting protein 1): Z-score 2.85
- NCOA2 (nuclear receptor coactivator 2): Z-score -2.92
- RTEL1 (regulator of telomere elongation helicase 1): Z-score -2.98
- KEAP1 (kelch like ECH associated protein 1): Z-score -3.02
- HSD17B3 (hydroxysteroid 17-beta dehydrogenase 3): Z-score -3.09
- DAGLA (diacylglycerol lipase alpha): Z-score -3.11
- TIPARP (TCDD inducible poly(ADP-ribose) polymerase): Z-score -3.25
- ZC3H12A (zinc finger CCCH-type containing 12A): Z-score -3.4
- HHEX (hematopoietically expressed homeobox): Z-score -3.75

Cells: Huh-7.5 (Huh-7 Cell)
Setup: Virus Exposure, 5 Days, Virus: HCoV-NL63 (Human coronavirus NL63) 0.01 MOI
Phenotype: response to virus
